Organism: Homo sapiens
Source: CM4AI KOLF21J CRISPRi Gene Perturbation Atlas, Harmonizome

Up-regulated genes (233):
ADRB3, ZBTB20, NCBP2L, SLC35B1, PPBP, FGF23, GDNF, ASB11, MORC1, SELPLG, SACK1E, BMPR1A, CSF3, RAET1G, CCDC152, KPTN, ZSWIM8, GARIN6, DUSP29, EPX, BTG2, EN1, FAM237A, NLRP8, HECA,
CRYBB3, NXF2, CATIP, LTB4R2, PLEK2, KIF12, ADAR, SHOX2, ANKRD9, IFTAP, GGT5, UGT1A8, TFEC, TUBA8, GBP5, NDRG1, DERPC, LHB, CA8, TSEN54, IGFBP7, PPDPFL, CBS, BHMT, DGAT2L6,
RP1, AMOT, BACH2, MAGEC3, TMEM217, OR6C1, SIX6, EFCAB3, RGS13, CNTNAP4, PATE1, ACER1, RGCC, C20orf144, WDR27, CD14, APOH, HAO2, EPB42, PCDHGB3, TMEM275, RSL1D1, ACE2, TBX3, FITM1,
TAS2R42, CRYGB, GREP1, ITIH3, ASDURF, PRG2, IZUMO4, CALHM5, FCER2, RBP4, TSPAN8, LRRN4CL, SLC9A3, TNK2, CFAP74, CLEC7A, CX3CR1, AQP1, ADCY3, WNT8B, CCDC154, IFITM10, GPHB5, LMOD3, RHOF,
C8G, HHIPL2, NAV1, C9orf152, FAM153A, SMARCE1, CLDN6, AMPD2, HTR5A, PCDHA13, GAS1, OR8J1, RHOXF2, TUFT1, GFAP, GALK1, XCR1, CDC14A, RETNLB, CABCOCO1, ARHGDIG, NAA80, TRPM2, PTPRJ, COX6B1,
H3-7, OSTM1, LRRC10B, IL19, SCNN1B, MKRN3, SOX7, GTPBP4, SLC35G5, FOXE1, TRIM31, ADAM18, SPRR1B, ASCL5, TNFSF14, CCR4, PNPO, DBX2, LVRN, C3orf38, MAML1, DESI1, ATP11B, RHO, CLCA2,
DNM2, CXorf49C, TEX38, PTPRC, FUT5, DYNLT2B, TUBB4B, OSR1, ADH5, ELMOD2, EIF6, NOTCH2, MYNN, PHB2, LRRC71, NUPR1, SH2D6, GSTM5, TCF21, SMIM23, C2orf78, IRX5, CFAP97D2, RSAD2, HELT,
AGXT2, TMEM168, ARSH, SIX1, IGIP, LRRC74A, H2AC19, BMP3, TBATA, TRPC7, SPAG8, CDC45, HSF4, OR56B2, LGALS4, BTG3, HES3, NHLRC4, HS3ST6, EDN3, PSD2, GOLGA8M, NHERF4, GPR62, KLHL33,
SLC22A10, FGF5, TYRP1, C10orf71, DDX53, TBC1D9B, CPLX3, PGAM5, HES2, TAF7L, CNTROB, DPRX, CDKN2B, TNNI1, ANGPTL3, CFAP157, ADH1B, ADRA1B, CD5, RAB3C, ZNF488, MYO16, FAM135B, CFAP99, DMP1,
KLK1, WDR91, ABCC12, GRAP2, LKAAEAR1, NR4A3, C17orf113, EVPL

Silenced gene: SLC25A46
